# PITX2 KO MOUSE GSE50399 CREEDSID GENE 3060 DOWN

Organism: Mus musculus (genes given as human orthologs)
Source: ChEA3 benchmark signatures
Content: genes that go down after a single transcription factor is knocked out, knocked down or overexpressed (GEO study)

Genes (313):
ACAT1, ACKR3, ACTA1, ACYP2, ADAM9, ADH5, AGGF1, AIFM1, AKR1A1, ALDH6A1, ANAPC13, APLNR, APOBEC2, AQP1, ART3, ASB15, ATP5F1C, ATP5MK, ATP6AP2, ATP6V1D, BNIP3, BOLA3, BPIFA1, BTBD1, BUD31,
CALR, CAV1, CAV2, CAVIN2, CCN2, CCNG1, CCT2, CCT4, CCT5, CCT6A, CD81, CDK2AP1, CEP20, CFH, CFL1, CGGBP1, CHMP4B, CHORDC1, CIAO2A, CKMT2, CLIC4, CLU, CNEP1R1, COA5, COL1A2,
COL3A1, COL4A1, COX17, COX20, COX5A, COX6A1, COX7A2L, CSNK1A1, CSTF2T, CTBP1, CTNNA1, CTNNB1, CYB5A, CYC1, CYCS, DDX17, DDX5, DEK, DLAT, DNAJA2, DNAJB9, DPT, DPYSL2, DSP, DSTN,
DYNLT3, EFHD2, EGR1, EIF3E, EIF3F, EIF4A1, EIF5A, EMC2, EMC3, EPAS1, ERO1A, ETFRF1, F2R, FAM120A, FAM174A, FDX1, FGF1, FHL1, FHOD3, FKBP1A, FKBP3, FKBP9, FLNB, FNDC3B, FNTA,
FSTL1, FUNDC2, GCSH, GHR, GJA1, GLRX5, GMNN, GNG10, GNG5, GPAM, GRN, GRSF1, GSTO1, H2BC4, HACD1, HADH, HAGH, HCFC1R1, HINT1, HK2, HMGN1, HNRNPA0, HNRNPA2B1, HNRNPA3, HNRNPK,
HRC, HSD17B4, HSDL2, HSPA5, IDH1, IDH3B, IRS1, ITGA6, ITPRIPL2, IVD, IVNS1ABP, JUP, KLHDC2, LAMP2, LAMTOR1, LAMTOR3, LAMTOR5, LAPTM4B, LARP4B, LGALSL, LMOD3, LUM, MAP1LC3B, MARCHF6, MATR3,
MBNL1, MCL1, MCUR1, MDH1, MDH2, METTL9, MFF, MGST1, MITF, MKNK2, MLF1, MORF4L1, MORF4L2, MPC2, MRFAP1, MRPL39, MRPL51, MSL3, MYL12A, MYOM2, NAE1, NDFIP1, NDRG4, NDUFA1, NDUFA12,
NDUFAF4, NDUFB10, NDUFB11, NDUFB5, NDUFB6, NDUFB8, NDUFC2, NDUFV2, NEXN, NME2, NPM1, NREP, OAZ1, OGN, OSBPL8, OXCT1, PACSIN2, PAH, PAIP2, PAM16, PDHB, PERP, PFN2, PGK1, PIP4P2,
PKIA, PKP2, PPIB, PPM1B, PPP1CB, PPP1CC, PPP1R14C, PPP1R3C, PPP2CA, PPTC7, PRDX1, PRKACA, PRNP, PRPF19, PRUNE2, PSMA5, PSMA6, PSMB4, PSMD14, PSMD6, PTGR3, PTP4A2, PTPN3, PTTG1IP, QDPR,
QRSL1, RAB6A, RAB7A, RAN, RAP1A, RAP1GAP2, RAPGEF2, RBBP7, RBM20, RCAN2, RETREG1, RHEB, RHOQ, RNF128, ROMO1, RP9, RPL13, RPL14, RPL35, RPL35A, RPS11, RPS13, RPS20, RPS21, RPS28,
RPS8, RYR2, SACM1L, SCGB1A1, SCGB3A2, SCP2, SELENOP, SEM1, SEPTIN7, SLC16A1, SLC25A20, SLC25A3, SLC25A46, SLC25A5, SLC30A9, SLC38A2, SMAD4, SMIM15, SNX17, SOD2, SRL, SRP14, SRP19, SUCLA2, SULF2,
SUMO1, SVIL, SYNJ2BP, SYNPO2L, TBCA, TGM2, THOC7, TIMM23, TJP1, TMA7, TMED9, TMEM109, TMEM126A, TMEM165, TMX1, TOMM20, TPM4, TRDN, TRIM63, TSC22D1, TSPAN13, TUBA1A, TUBA1B, TUBA4A, TXNIP,
UBALD2, UBC, UBE2G1, UGP2, VAPA, VBP1, VCL, VDAC3, VLDLR, VTI1B, YWHAE, ZCRB1, ZFP36L1
